Organism: Homo sapiens
Source: Harmonizome dataset Tahoe Therapeutics Tahoe 100M Perturbation Atlas
Set type: drug perturbation
Association: gene-drug perturbation associations by differential expression of gene following drug perturbation
Measurement: gene expression by RNA-seq

Increased expression (100):
FAM13A, P4HB, MKI67, RUNX1, NGLY1, FHIP1A, NAMPT, TMEM165, UBA6, OGA, CAMTA1, TSC22D2, DTNA, KMT2E, RNF145, HELZ, CYP24A1, SRP54, ARRDC3, LUC7L3, ZFC3H1, ATP13A3, RNMT, KDM6A, PUM2,
CES1, TNRC6A, ADAM17, OGT, TMF1, GIGYF2, PNISR, NCKAP1, CENPF, PHC3, PHLDA1, NUP58, RBM26, SLC6A6, NBAS, UBE2O, NPTN, CCNL1, SMC4, HYOU1, ZNF292, KMT2D, RBPJ, SEC24A, FNIP1,
TBK1, CKAP2, YEATS2, PTBP2, TOP2A, PNN, PER1, ZNF638, RBM39, TFG, HERC3, STRN3, FOXJ3, TOP1, RBM25, USP47, CHD1, ARGLU1, GOLGA4, FBXL5, YTHDC1, HNRNPA1, BTAF1, MIS18BP1, SREK1,
IFNAR2, RBCK1, TENT2, USP24, ZNF148, SEPTIN2, NEK7, CRKL, METTL15, HNRNPDL, GPATCH2L, FAM117B, EEF1A1, MIDEAS, RB1CC1, SGO2, ANKRD37, RTN4, CENPE, SCAF8, GPBP1L1, PCNX1, TMEM39A, ZFR, CKAP5

Decreased expression (100):
- GAPDH (glyceraldehyde-3-phosphate dehydrogenase)
- EGFR (epidermal growth factor receptor)
- ASPH (aspartate beta-hydroxylase)
- LMO7 (LIM domain 7)
- ERO1A (endoplasmic reticulum oxidoreductase 1 alpha)
- TMSB10 (thymosin beta 10)
- PTPRM (protein tyrosine phosphatase receptor type M)
- GPRC5A (G protein-coupled receptor class C group 5 member A)
- CEACAM6 (CEA cell adhesion molecule 6)
- CAV1 (caveolin 1)
- LAMC2 (laminin subunit gamma 2)
- CXCL8 (C-X-C motif chemokine ligand 8)
- S100A10 (S100 calcium binding protein A10)
- THSD4 (thrombospondin type 1 domain containing 4)
- LDHA (lactate dehydrogenase A)
- ACTG1 (actin gamma 1)
- PKM (pyruvate kinase M1/2)
- AHNAK (AHNAK nucleoprotein)
- LRP1B (LDL receptor related protein 1B)
- SEMA3C (semaphorin 3C)
- CD55 (CD55 molecule (Cromer blood group))
- TPT1 (tumor protein, translationally-controlled 1)
- ANXA2 (annexin A2)
- CEACAM5 (CEA cell adhesion molecule 5)
- TXNRD1 (thioredoxin reductase 1)
- EFNA5 (ephrin A5)
- STC1 (stanniocalcin 1)
- RNF213 (ring finger protein 213)
- KRT18 (keratin 18)
- KRT7 (keratin 7)
- INTS6 (integrator complex subunit 6)
- ENO1 (enolase 1)
- ATP1B1 (ATPase Na+/K+ transporting subunit beta 1)
- MYO1E (myosin IE)
- PDE4D (phosphodiesterase 4D)
- PATJ (PATJ crumbs cell polarity complex component)
- SHANK2 (SH3 and multiple ankyrin repeat domains 2)
- LOC112694756 (uncharaterized LOC112694756)
- PHLDB2 (pleckstrin homology like domain family B member 2)
- ARIH1 (ariadne RBR E3 ubiquitin protein ligase 1)
- PITPNC1 (phosphatidylinositol transfer protein cytoplasmic 1)
- PARP14 (poly(ADP-ribose) polymerase family member 14)
- BZW1 (basic leucine zipper and W2 domains 1)
- IFI6 (interferon alpha inducible protein 6)
- CST3 (cystatin C)
- AGAP1 (ArfGAP with GTPase domain, ankyrin repeat and PH domain 1)
- SLTM (SAFB like transcription modulator)
- LPP (LIM domain containing preferred translocation partner in lipoma)
- OSMR (oncostatin M receptor)
- PDLIM5 (PDZ and LIM domain 5)
- ERRFI1 (ERBB receptor feedback inhibitor 1)
- SOD2 (superoxide dismutase 2)
- ZMYND8 (zinc finger MYND-type containing 8)
- SLC38A2 (solute carrier family 38 member 2)
- PTMA (prothymosin alpha)
- MYL12A (myosin light chain 12A)
- SP100 (SP100 nuclear body protein)
- RPS24 (ribosomal protein S24)
- CPE (carboxypeptidase E)
- HSPA5 (heat shock protein family A (Hsp70) member 5)
- CCND1 (cyclin D1)
- EIF2AK2 (eukaryotic translation initiation factor 2 alpha kinase 2)
- STAT1 (signal transducer and activator of transcription 1)
- NCOA7 (nuclear receptor coactivator 7)
- DSPP (dentin sialophosphoprotein)
- FNDC3B (fibronectin type III domain containing 3B)
- CUX1 (cut like homeobox 1)
- IGFBP5 (insulin like growth factor binding protein 5)
- BIRC3 (baculoviral IAP repeat containing 3)
- B2M (beta-2-microglobulin)
- PGK1 (phosphoglycerate kinase 1)
- UBC (ubiquitin C)
- PTGS2 (prostaglandin-endoperoxide synthase 2)
- MYO1D (myosin ID)
- VCL (vinculin)
- KRT8 (keratin 8)
- HSP90AA1 (heat shock protein 90 alpha family class A member 1)
- H1-0 (H1.0 linker histone)
- SLC38A1 (solute carrier family 38 member 1)
- TMTC2 (transmembrane O-mannosyltransferase targeting cadherins 2)
- TPM4 (tropomyosin 4)
- FBXO11 (F-box protein 11)
- CAPZA2 (capping actin protein of muscle Z-line subunit alpha 2)
- AREG (amphiregulin)
- DOCK5 (dedicator of cytokinesis 5)
- ANKRD12 (ankyrin repeat domain 12)
- HERC4 (HECT and RLD domain containing E3 ubiquitin protein ligase 4)
- MCTP1 (multiple C2 and transmembrane domain containing 1)
- ACSL3 (acyl-CoA synthetase long chain family member 3)
- ZSWIM6 (zinc finger SWIM-type containing 6)
- TRIM56 (tripartite motif containing 56)
- TBC1D8 (TBC1 domain family member 8)
- LAMB3 (laminin subunit beta 3)
- LGALS12 (galectin 12)
- HLA-B (major histocompatibility complex, class I, B)
- DSCAM (DS cell adhesion molecule)
- EGR1 (early growth response 1)
- SLC7A11 (solute carrier family 7 member 11)
- SCEL (sciellin)
- RPS25 (ribosomal protein S25)

Gene set: Tazarotene_NCI-H1573
Tazarotene perturbation in NCI-H1573 cell line (Tahoe Therapeutics)
